Organism: Homo sapiens
Source: Enrichr library LINCS L1000 Chem Pert
Set type: genes differentially expressed after treatment with a drug or compound
Resource: https://clue.io/

Up-regulated or higher (150):
MARCKS, TGM2, QPCT, DUSP6, DUSP4, LXN, ARL6IP5, H2AC6, SOS2, CDKN1C, PDLIM5, PLBD1, EIF4B, DOCK9, PECAM1, GNLY, PPFIBP2, CCPG1, H2AC25, ENPP2, EGR2, EIF3F, BEX4, PTPRM, DAB2,
CD55, MINDY1, AKT3, CAST, DNAJC12, ABCG1, HLA-DPA1, ZNF277, KDM5D, SLC25A6, IRS2, NR1D2, SNHG32, ALCAM, TIMP1, CLU, TSPAN1, ANXA4, FLRT2, HSD17B11, EGFR, IGBP1, LGALS3, ABCC3, LGALS8,
AOX1, STX1A, WIPF1, MTSS1, ATP8A1, RETREG1, GATA3, SPINT2, RAPGEF2, CCNG2, PDGFC, CXADR, SAT1, ADO, DUSP5, CIRBP, NOP53, PGLS, ASMTL, GAB2, RARRES1, RPL31, CSGALNACT1, KRT7, SERPINA1,
IGF1R, VDAC1, ABLIM1, BIRC3, CCNG1, PTEN, GSTA4, POLR1D, PNRC1, NELL2, NPTX2, GALC, LAMC2, RHOF, TIPARP, FOXN3, OPTN, SAMD4A, SLC67A1, ZNF185, TACSTD2, N4BP2L1, METTL9, PTGES, IFITM1,
FNBP1, FOXO4, PROS1, TXNIP, CBLB, MAFF, MAOA, IDS, PRAF2, SOX4, PSD3, CYP1B1, NFKB2, FOLR1, GOLGA8H, CAMKK2, LTA4H, ANXA3, RBKS, NBR1, RELB, TM4SF1, CAMLG, TRIB2, GOLGA8A,
TUSC3, CCNI, SLC2A3, MET, CAMK2N1, EPAS1, CREBL2, F2RL1, MTMR11, MGLL, ATP5MC2, FXR1, ASAH1, GLG1, IL2RG, FLRT3, TSC22D3, SIDT2, GSTT1, DDX3Y, GATA2, SLC1A1, TRA2A, BEX3, GPR137B

Down-regulated or lower (154):
AEBP1, APOBEC3B, ASF1B, ASPM, ATAD2, AURKA, AURKB, BIRC5, BLNK, BRCA1, BUB1, BUB1B, CA2, CALR, CCL2, CCNA2, CDC20, CDC25A, CDC6, CDC7, CDCA3, CDCA4, CDCA8, CDK1, CDK2,
CDKN3, CENPN, CENPU, CEP55, CHAF1A, CHEK2, CHORDC1, CKS1B, CNN3, CRABP2, CSRP2, CSTA, DBI, DDIT4, DDX39A, DHFR, DNAJC9, DNMT1, DPYSL3, DSCC1, DTL, EAF2, ECT2, EIF4EBP1, ESPL1,
EXO1, EZH2, FABP4, FANCI, FEN1, FOXM1, GINS1, GINS2, GINS4, GMNN, GRWD1, H2AX, HAT1, HJURP, HMGCS1, IGFBP5, IGHM, IGL, ITGAE, KIF11, KIF14, KIF18B, KIF20A, KIF4A, KPNA2,
KRT5, LMNB1, LTF, MAD2L1, MCAM, MCM10, MCM2, MCM3, MCM4, MCM5, MCM6, MCM7, MELK, MKI67, MSX1, MYBL2, MYLK, NCAPG, NCAPG2, NCAPH, NEIL3, NEK2, NEMP1, NUDT1, NUSAP1,
OIP5, ORC6, PBK, PCLAF, PHGDH, POLA2, POLR3K, PRAME, PRC1, PSAT1, RACGAP1, RAD51, RAD51AP1, RAD51C, RAD54L, RCAN1, RFC2, RFC3, RFC4, RFC5, RNASEH2A, RPA2, RRM2, S100A8, S100A9,
SCD, SHCBP1, SIVA1, SKP2, SMC4, SNRNP25, SPAG5, SPC25, SUV39H1, SYNM, TAGLN, TFDP1, TFRC, TIMELESS, TK1, TMEM158, TMPO, TPX2, TRIP13, TTK, TUBB6, TUBG1, UBE2C, UBE2S, UCHL5,
VRK1, YKT6, ZWILCH, ZWINT

Set: LJP006 A549 24H-GSK-2126458-0.12
